Gene set: Pemigatinib_NCI-H2030
Species: Homo sapiens
Database: Harmonizome dataset Tahoe Therapeutics Tahoe 100M Perturbation Atlas
Description: Pemigatinib perturbation in NCI-H2030 cell line (Tahoe Therapeutics)
Set type: drug perturbation
Association: gene-drug perturbation associations by differential expression of gene following drug perturbation
Measurement: gene expression by RNA-seq

Increased expression (100):
MT2A, IGFBP3, ERO1A, ZFAND3, GAPDH, FNDC3B, FTH1, ARIH1, RAB1A, HNRNPC, EIF1, RBM25, ROBO2, WAC, GBE1, COPA, SOD2, BIRC6, GLG1, RBM39, CNOT1, ELL2, SERPINE2, ITGB1, MLLT10,
CXCL8, LDHA, SEC31A, CCNL1, MARK3, MKLN1, NF1, ASH1L, HLA-B, TPD52, CRIM1, EZR, KTN1, CUL3, PLOD2, PSEN1, SLMAP, FAM107B, GOLGA4, FLNB, GLS2, BRD2, NR3C1, ZEB1, USP36,
IL6, FOSB, ATP13A3, NRG1, PRRC2C, COG5, NEK7, MED13, SMURF2, LAMC2, YME1L1, RAB7A, AKAP12, PPP2R5E, PUM1, ABL2, RUNX1, UBR5, SIK3, ANKHD1, MORF4L2, CDC73, TRIP12, USP3, KIF13A,
PDIA3, GDA, EPG5, NPC1, RAB3GAP1, MAP3K2, SRP54, INO80, KDM2A, TENT5A, RNF145, FOCAD, MACF1, TPI1, ARID2, MCL1, SCFD1, HERC1, CDCP1, CDK13, MNAT1, PUM2, SBF2, PHF20, TRA2A

Decreased expression (100):
PDE4D, HSP90AA1, DYNC1H1, CMIP, RAD51B, THSD4, FTL, BICC1, IMMP2L, SLC38A2, NEGR1, BABAM2, PTMA, DST, MAML3, SHANK2, RERE, TM4SF1, EXOC4, TOP2A, EFNA5, ACTG1, PM20D1, AHNAK, HMGA2,
DOCK4, SEMA3A, NHS, UTRN, NQO1, LRMDA, EHBP1, AK1, TFPI, TPM3, PDE8A, SMAD3, GLIS3, TPT1, KCNQ5, FRMD5, CUX1, TPM1, DCBLD2, EDIL3, CDH4, TTC28, CHD9, RBMS3, AHR,
HDAC9, PITPNC1, ARHGEF28, CNKSR3, NCEH1, CALM2, FLNA, PKM, UACA, P3H2, CAVIN1, CAPZA2, DIAPH3, NFAT5, IGF1R, INPP4B, SYNE2, WDPCP, YBX1, RTN4, RNF213, STC1, DNMBP, TMEM123, MTHFD1L,
EZH2, WWOX, ITFG1, ACACA, YBX3, PRR16, BICD1, TRIO, RGS20, ATM, RRM2, SDCCAG8, ADGRG6, HMGA1, FGB, MYH9, ZBTB20, CANX, CCDC7, SPTBN1, RPS27A, JAZF1, PSD3, LDHB, BPTF
